Gene list: LJP007 HA1E 24H-NVP-TAE226-1.11
Species: Homo sapiens
Database: Enrichr library LINCS L1000 Chem Pert
Set type: genes differentially expressed after treatment with a drug or compound
Resource: https://clue.io/

Up-regulated or higher (43):
PCP4, SLC47A1, CCNB1, IGHM, CYTH1, RBM47, FEZ2, RASGRP1, SPTAN1, ALDH5A1, NEBL, SUZ12, WDTC1, LAMP3, SORBS1, HOPX, KRT13, IRF7, KRT8, CD9, MX1, TAP1, HLA-F, GREM1, ISG15,
SOCS2, OAS1, TRIM2, HLA-B, CHAC1, ATP9A, ITGA6, SHC1, SMAGP, CD74, CXCL14, IFRD2, IFIT1, HERC6, CDKN1A, IMPA2, EFNA1, YME1L1

Down-regulated or lower (36):
PNP PDHX TFF3 MAFB LTF ANK2 FUT8 EIF5 ZW10 SCGB2A1 PTPRN2 SERPINA1 LOX NAV3 SFRP1 NID2 BASP1 DLK1 PLSCR3 DAB2 COL6A2 ADAM12 FBN1 MARCKS SCGB2A2
COL6A1 MRPL19 CPB1 BID FTH1 TWIST1 GALNT7 PCLAF SCGB1D2 VEGFC RGS10
